Experiment: HEY2 KO MOUSE GSE6526 CREEDSID GENE 1511 UP
Species: Mus musculus (genes given as human orthologs)
Database: ChEA3 benchmark signatures
Content: genes that go up after a single transcription factor is knocked out, knocked down or overexpressed (GEO study)

Genes (205):
HACD1, EGR1, SERTAD2, EPHA2, ATF4, UGDH, FOS, ASNS, LGALS1, CCT5, PHLDA1, IER3, BLOC1S2, NFKBIZ, RPL23, EREG, HSPA5, ANKRD1, GLRX5, SOCS5, KLF4, PLK2, MIR22HG, FAM107B, NDUFA1,
HSPA1B, MYC, F3, CD44, CDKN1A, JUND, MAFK, SERPINE1, IDI1, TUBB6, AKAP12, TUBA4A, BCAR1, BHLHE40, PLAUR, MAT2A, HK2, MAK16, ACTB, PGK1, RPL23A, DDX39A, PKP1, RPL14, DUSP1,
CHST1, SLC3A2, SLC7A5, HBEGF, EMP1, S100A4, CSTB, HSPH1, NARS1, EIF1, HARS1, SAT1, NOP2, PPA1, EGR3, PCNA, CTDP1, CSRNP1, HSD17B12, MAP2K3, BUD31, RPL17, KPNB1, FST, EIF6,
SKIL, MTHFD2, CEBPB, DUSP5, EIF5A, MT2A, DDIT3, PIM1, SPP1, RANBP1, NFIL3, SLC2A1, HSPA1A, JUN, MALAT1, EEF1A1, RPL28, ZFP36, NME2, HSP90AA1, EIF5, ANKRD50, PMEPA1, NDUFA13, COL4A1,
FSCN1, NR4A1, H3-3B, C1QBP, TPT1, TINAGL1, HMOX1, SWI5, KRT19, NOP56, KLF10, NHP2, MCFD2, MCL1, TSR1, UBC, PHF5A, TNFAIP3, HSPD1, ENC1, TNFRSF12A, ITPRIPL2, MT1A, SLC30A4, PSAT1,
EIF4A1, AMD1, NOCT, KLF6, CCN1, PALM2AKAP2, RARS1, LRRC59, RPL41, EGR2, SRM, ARL6IP5, CCNL1, RHOB, SLC7A1, UTP4, PPP1R15A, EIF2S2, IER2, RPL8, BRD2, JUNB, GADD45G, MRTO4, ANXA8,
DNAJA1, SERTAD1, SDC4, DNAJB4, SGK1, BTG2, TIMP1, FOSL2, TARS1, EIF3C, OLR1, CRIP1, MAFF, ATF3, HSPB1, PTGS2, TIMM23, IMPDH2, DNAJB1, OSGIN1, RPL26, MSLN, DUSP4, HMGA2, DUSP6,
IFRD1, PCDH19, NOP58, LGALS3, CNBP, RPLP2, DDX3X, FOSL1, GARS1, TKT, CCN2, SOCS3, FOSB, FLNC, GNL3, HSP90AB1, PPIB, RPS26, S100A16, SERPINB2, UBA52, CXCL1, IER5, CHAC1, PHC2,
PIEZO1, PTP4A1, SRSF5, ANP32B, ERRFI1
